# CPC014 SKB 24H-BRD-A97833537-10.0

Organism: Homo sapiens
Source: Enrichr library LINCS L1000 Chem Pert
Set type: genes differentially expressed after treatment with a drug or compound
Resource: https://clue.io/

Up-regulated or higher (9):
AKAP13, APOOL, BAHD1, C6orf62, CDH2, CHIC2, LLPH, RRN3, VIPAS39

Down-regulated or lower (18):
SSTR3, PLSCR2, SLC29A1, ATP2B2, PLXNA1, HMOX1, PLEKHH3, SLC38A7, DCAF11, SIKE1, RFPL2, SLC22A1, NRIP3, TPI1, PLXDC1, NSDHL, SLC30A10, SLC38A6
